Organism: Homo sapiens
Source: Enrichr library HDSigDB Human 2021
Set type: gene signatures collected for Huntington's disease research
Resource: https://www.hdinhd.org/

Genes (50):
- BCL9 (BCL9 transcription coactivator)
- BID (BH3 interacting domain death agonist)
- BUB1B-PAK6 (BUB1B-PAK6 readthrough)
- DLG1 (discs large MAGUK scaffold protein 1)
- DMAP1 (DNA methyltransferase 1 associated protein 1)
- EEF1D (eukaryotic translation elongation factor 1 delta)
- EIF3C (eukaryotic translation initiation factor 3 subunit C)
- EIF3CL (eukaryotic translation initiation factor 3 subunit C like)
- EIF4G2 (eukaryotic translation initiation factor 4 gamma 2)
- FASTKD1 (FASTK mitochondrial RNA regulator 1)
- FRS2 (fibroblast growth factor receptor substrate 2)
- GATAD1 (GATA zinc finger domain containing 1)
- GTF3C2 (general transcription factor IIIC subunit 2)
- HRH3 (histamine receptor H3)
- ICMT (isoprenylcysteine carboxyl methyltransferase)
- IFT25 (intraflagellar transport 25)
- IMMT (inner membrane mitochondrial protein)
- ISOC2 (isochorismatase domain containing 2)
- KLHL36 (kelch like family member 36)
- L2HGDH (L-2-hydroxyglutarate dehydrogenase)
- LMBRD1 (LMBR1 domain containing 1)
- MAGI1 (membrane associated guanylate kinase, WW and PDZ domain containing 1)
- MEIG1 (meiosis/spermiogenesis associated 1)
- MRPL24 (mitochondrial ribosomal protein L24)
- MVK (mevalonate kinase)
- MYO1D (myosin ID)
- NDP (norrin cystine knot growth factor NDP)
- NDUFB4 (NADH:ubiquinone oxidoreductase subunit B4)
- NRXN1 (neurexin 1)
- NVL (nuclear VCP like)
- PAK6 (p21 (RAC1) activated kinase 6)
- PCDHGC5 (protocadherin gamma subfamily C, 5)
- PCF11 (PCF11 cleavage and polyadenylation factor subunit)
- PDE7B (phosphodiesterase 7B)
- PYGL (glycogen phosphorylase L)
- RHBDF1 (rhomboid 5 homolog 1)
- SEPTIN10 (septin 10)
- SIRT4 (sirtuin 4)
- STEAP2 (STEAP2 metalloreductase)
- TEFM (transcription elongation factor, mitochondrial)
- TIMELESS (timeless circadian regulator)
- TMEM41B (transmembrane protein 41B)
- TMUB1 (transmembrane and ubiquitin like domain containing 1)
- TPD52 (tumor protein D52)
- VTI1A (vesicle transport through interaction with t-SNAREs 1A)
- XRCC5 (X-ray repair cross complementing 5)
- YIPF5 (Yip1 domain family member 5)
- ZFAND2A (zinc finger AN1-type containing 2A)
- ZFAND6 (zinc finger AN1-type containing 6)
- ZNF608 (zinc finger protein 608)

Set: Differentially Expressed Soluble Proteins In Striatum Of 5 Wk R6/2 Mice PXD004973
